Organism: Homo sapiens
Source: Enrichr library LINCS L1000 Chem Pert
Set type: genes differentially expressed after treatment with a drug or compound
Resource: https://clue.io/

Up-regulated or higher (45):
- ME1 (malic enzyme 1)
- GNB5 (G protein subunit beta 5)
- PXDN (peroxidasin)
- HP (haptoglobin)
- PSPH (phosphoserine phosphatase)
- EIF5A (eukaryotic translation initiation factor 5A)
- CHI3L2 (chitinase 3 like 2)
- RAMP1 (receptor activity modifying protein 1)
- LTB (lymphotoxin beta)
- SHTN1 (shootin 1)
- SELENBP1 (selenium binding protein 1)
- ATP2B4 (ATPase plasma membrane Ca2+ transporting 4)
- SIRT3 (sirtuin 3)
- CP (ceruloplasmin)
- LAGE3 (L antigen family member 3)
- SEL1L3 (SEL1L family member 3)
- ADGRL1 (adhesion G protein-coupled receptor L1)
- GLG1 (golgi glycoprotein 1)
- SERPINE2 (serpin family E member 2)
- COMP (cartilage oligomeric matrix protein)
- RBP1 (retinol binding protein 1)
- LTBP1 (latent transforming growth factor beta binding protein 1)
- ST6GAL1 (ST6 beta-galactoside alpha-2,6-sialyltransferase 1)
- CFB (complement factor B)
- DNPH1 (2'-deoxynucleoside 5'-phosphate N-hydrolase 1)
- IFITM2 (interferon induced transmembrane protein 2)
- TPP1 (tripeptidyl peptidase 1)
- PAPSS2 (3'-phosphoadenosine 5'-phosphosulfate synthase 2)
- IFITM3 (interferon induced transmembrane protein 3)
- IFITM1 (interferon induced transmembrane protein 1)
- CLDN10 (claudin 10)
- DLD (dihydrolipoamide dehydrogenase)
- PLTP (phospholipid transfer protein)
- LTBP3 (latent transforming growth factor beta binding protein 3)
- PNPLA4 (patatin like domain 4, phospholipase and triacylglycerol lipase)
- RETREG1 (reticulophagy regulator 1)
- FECH (ferrochelatase)
- COL9A3 (collagen type IX alpha 3 chain)
- ALDH1A3 (aldehyde dehydrogenase 1 family member A3)
- C1QTNF3 (C1q and TNF related 3)
- SYT1 (synaptotagmin 1)
- ITGA6 (integrin subunit alpha 6)
- PLA2G2A (phospholipase A2 group IIA)
- MFAP2 (microfibril associated protein 2)
- PYCARD (PYD and CARD domain containing)

Down-regulated or lower (79):
- ADO (2-aminoethanethiol dioxygenase)
- ARF6 (ARF GTPase 6)
- ARID4B (AT-rich interaction domain 4B)
- AURKA (aurora kinase A)
- AUTS2 (activator of transcription and developmental regulator AUTS2)
- BASP1 (brain abundant membrane attached signal protein 1)
- BTG2 (BTG anti-proliferation factor 2)
- CADM1 (cell adhesion molecule 1)
- CANT1 (calcium activated nucleotidase 1)
- CCL5 (C-C motif chemokine ligand 5)
- CCNF (cyclin F)
- CCR7 (C-C motif chemokine receptor 7)
- CD24 (CD24 molecule)
- CDCA4 (cell division cycle associated 4)
- CDKN1B (cyclin dependent kinase inhibitor 1B)
- CHIC2 (cysteine rich hydrophobic domain 2)
- CPE (carboxypeptidase E)
- CSNK1D (casein kinase 1 delta)
- CXCL10 (C-X-C motif chemokine ligand 10)
- CXCL14 (C-X-C motif chemokine ligand 14)
- CXCL9 (C-X-C motif chemokine ligand 9)
- DDIT4 (DNA damage inducible transcript 4)
- DEPP1 (DEPP autophagy regulator 1)
- DNAJB1 (DnaJ heat shock protein family (Hsp40) member B1)
- DUSP5 (dual specificity phosphatase 5)
- DYRK2 (dual specificity tyrosine phosphorylation regulated kinase 2)
- EIF5 (eukaryotic translation initiation factor 5)
- ERBB2 (erb-b2 receptor tyrosine kinase 2)
- ETS2 (ETS proto-oncogene 2, transcription factor)
- FASTKD5 (FASTK mitochondrial RNA regulator 5)
- GATA3 (GATA binding protein 3)
- GEM (GTP binding protein overexpressed in skeletal muscle)
- GTF2B (general transcription factor IIB)
- HERPUD1 (homocysteine inducible ER protein with ubiquitin like domain 1)
- HES1 (hes family bHLH transcription factor 1)
- HSPA6 (heat shock protein family A (Hsp70) member 6)
- HSPB8 (heat shock protein family B (small) member 8)
- ID1 (inhibitor of DNA binding 1)
- IDI1 (isopentenyl-diphosphate delta isomerase 1)
- IER3 (immediate early response 3)
- IER5 (immediate early response 5)
- JCHAIN (joining chain of multimeric IgA and IgM)
- KLK11 (kallikrein related peptidase 11)
- KRT14 (keratin 14)
- KRT7 (keratin 7)
- LMCD1 (LIM and cysteine rich domains 1)
- MARCKS (myristoylated alanine rich protein kinase C substrate)
- MAT2A (methionine adenosyltransferase 2A)
- MKNK2 (MAPK interacting serine/threonine kinase 2)
- MYC (MYC proto-oncogene, bHLH transcription factor)
- NET1 (neuroepithelial cell transforming 1)
- NFKBIA (NFKB inhibitor alpha)
- NIBAN1 (niban apoptosis regulator 1)
- NUP153 (nucleoporin 153)
- NUP62 (nucleoporin 62)
- PDZRN3 (PDZ domain containing ring finger 3)
- PEA15 (proliferation and apoptosis adaptor protein 15)
- PLK2 (polo like kinase 2)
- PPIF (peptidylprolyl isomerase F)
- PRKCH (protein kinase C eta)
- PTN (pleiotrophin)
- RNF19B (ring finger protein 19B)
- RPS11 (ribosomal protein S11)
- SLC38A2 (solute carrier family 38 member 2)
- SLC5A3 (solute carrier family 5 member 3)
- SMAD7 (SMAD family member 7)
- SRC (SRC proto-oncogene, non-receptor tyrosine kinase)
- STUB1 (STIP1 homology and U-box containing protein 1)
- TACSTD2 (tumor associated calcium signal transducer 2)
- TBX3 (T-box transcription factor 3)
- TFAP2A (transcription factor AP-2 alpha)
- TIPARP (TCDD inducible poly(ADP-ribose) polymerase)
- TM4SF1 (transmembrane 4 L six family member 1)
- TOB1 (transducer of ERBB2, 1)
- TUBA4A (tubulin alpha 4a)
- TXLNA (taxilin alpha)
- WEE1 (WEE1 G2 checkpoint kinase)
- XBP1 (X-box binding protein 1)
- ZNF22 (zinc finger protein 22)

Gene set: LJP006 SKBR3 3H-PHA-793887-10
